# NR2F1 knockdown 96h HCC515

Organism: Homo sapiens
Source: Enrichr library L1000 Kinase and GPCR Perturbations
Set type: genes differentially expressed after knockdown, knockout, mutation or overexpression of the named gene
Resource: https://clue.io/

Up-regulated or higher (300):
CILK1 GOLGA1 LILRP2 CNGB1 ZNF362 MBIP PDE7B PRORP DLX4 CPVL ZNF512B GP6 TTC9 RPS16 ZNF688 MIR600HG PIN1P1 OTOF LRRC75B SMARCD1 LY6G5C PSTPIP1 HOXD3 BRF1 MAP2K7
VENTX RPGRIP1 RTEL1 PPARD ZNF592 ARHGAP24 SLC18A3 FZD9 VPS45 KLHL22 CEACAM21 CSRNP3 NPAP1 CCIN TMEM120B BDKRB1 NR5A1 NPPA FAM182A ADRA1D FBXL18 NOS2 DNAJC13 PRMT8 VENTXP1
RHO REST GFRA2 NR3C1 MAP3K13 NECTIN1 RPS24 NHEJ1 DNAH2 FOXL1 NDST3 GLRA2 GHSR RPL27 ST7L PLXDC1 RPS29 RPLP2 GPR4 GABRG3 TMUB2 SCAPER C10orf95 ASPSCR1 HOXA3
ALG12 CYTH4 DENND6B KCNAB3 CBX2 TUBB1 USP2 CALM2 STK38 TSHZ2 SLC66A1 SMAD9 FOXB1 AKAP5 CIZ1 B3GNT4 CHAT LILRA1 SPTB LILRA5 DIRAS2 EFCAB6 OXCT2 TNRC6B ANAPC2
SCAND2P NFRKB SBNO1 TRPC3 ARHGEF15 FBXO24 FARS2 CELSR1 GPATCH8 DAPK2 DHRS12 RPS12 PODXL2 PLPPR2 MYT1L ASCL3 NENF PCNX2 SYNGR3 CCNB1 PIWIL2 ZNRF4 RPL14 EMC1 MYL7
MAGEC3 PRKAA2 ELP6 PAK6 RGS14 LENEP MAPK4 PRKN ADGRE1 LBX1 KRT83 RPS27A VPS53 DEF6 SH2D3C PML PKNOX1 ANKRD34C LMTK2 RIN3 ATP2B3 HSPA1L PATJ ZNF467 HPS4
ZNF335 UBE3A POU3F4 IL25 ERN2 PMS2P4 PTGER3 EPN1 SCNN1D PRM1 LOC100507164 KCNA3 ATPAF2 PCNX1 CLCNKB CENPQ ZNF214 FAABTP ICAM4 DPEP2 LOC730227 SLC25A23 WAS MAGI1 DDX49
GLRX3 GMEB2 ZNF556 RENBP TAAR5 RNF208 NSUN7 PARP3 SIGLEC7 PTPN21 DIDO1 SLC49A3 ST3GAL2 MAP3K9 GON4L KLHL29 TSSK2 AANAT IRS4 IDE IL11RA GNG3 CCL24 ST8SIA2 SIRT5
SLC13A4 CBX8 SESN1 DGKI CDC14A RCE1 PCIF1 TRPM3 TEF LILRA2 KIR3DX1 GREM2 PLEKHH3 DIS3 SNRPC TRBC2 PFDN1 CDKN2D ZNF391 CD101 SCN2B GRK4 C2CD2L BTK PRRC2A
SNX15 CEP152 ZNF783 GFOD3P AGPAT1 COA1 LOC100294145 IBA57 RALGAPA1 NHLH2 TULP1 GRM1 LPCAT4 PILRA IBTK INSL6 STAP2 LOC100272228 TIAL1 SLC6A2 ACRV1 COA7 PCDHB1 CDKL2 PACS2
MTNR1B DNAJC16 EHMT1 RPP38 DBF4B TRPC2 CHRM4 SPDEF GPR68 TCF3 OR2H1 CCNJ TUBA8 TLX2 LRRC20 TEX13B PBRM1 RNF39 ARHGAP35 PLA2G2E AMOT RXRG TAS2R7 ZNF821 PKLR
CNGB3 PRDM10 KSR1 PRKCG TSPY1 DHX8 PAFAH1B2 DOT1L ZNF506 HECW1 FAM182B METTL5 FUT7 KAT8 CCR10 PRM2 NMUR1 GPR135 IL23A KCNK13 ARHGEF12 PRSS50 ADISSP C14orf93 DNAJC4

Down-regulated or lower (300):
GADD45A, OR2F2, CRHR1, PCDH1, OTUD7B, MTNAP1, MAPK14, OLIG2, CHRNB3, RUNX2, MAGIX, ING4, BTN2A3P, FBP2, LOC100287483, SPATA31C2, MYO1E, OR1E1, LLGL2, ADAM5, HACD3, SMARCA2, PCDHGA11, HUNK, ZKSCAN5,
KRT37, STX4, GGA3, GLYR1, TNXB, RNF17, SYP, TP53I11, WRNIP1, OR7A17, IGHG1, ZNF480, OR2B6, TIMM8A, ARFGEF2, MUC8, POM121L2, ARSD, MCM3AP, CYP2U1, RECQL5, CLSTN3, SYN3, CACNA1C, ERICH1,
RAB6A, GART, ASMTL-AS1, EXOG, OR5I1, PKDREJ, GPR85, SLC22A13, CCDC82, MTNR1A, MMP16, JAK3, PEX5, GALR1, ACOT11, LAMA1, MTMR8, FAHD2A, GOLGA8G, MASP1, DIAPH2-AS1, DHRS7, CHRNA6, BRF2, KDM4C,
CEP97, BCO1, RAD51, CYP2C8, COPS7A, ZNF143, MLST8, LPAR4, NOS1, NDUFAF5, CCS, VSX1, CNR1, HTR7, NOVA2, MAGEC2, TIMELESS, PSG11, ZNF225, MON2, GMEB1, MTAP, ZSWIM8, ZNF280B, MAGEB3,
RAB40A, FKBP4, RFPL1, ZFHX2, C13ORF41, NAV3, RIC3, FGF23, TXNRD3, CALCR, FOXO4, RABEP1, OR7C1, PCDHGB6, ADCY10, CDK13, RRP8, ADCY2, EWSR1, MIP, PDZD7, PPIA, ZNF613, RNASEL, OR2B2,
IKZF2, IFNA4, LRAT, CDC45, GCNT2, FOXM1, UNC5C, ABCC9, RCL1, RHPN1-AS1, GAN, C14ORF56, STRADA, SMIM2, NRBP1, CHD4, MMP14, NLGN3, TRGV5, TAS2R3, FETUB, ZNF324B, TEDC2, GOSR2, ULBP1,
AFF4, DRG2, ADCYAP1R1, MYRF, SPSB3, GCKR, SNX29P2, HRH4, PDE1C, PDAP1, HMOX2, AKT2, FBXW4P1, PRELID3A, ACKR5, ZBTB33, DGKG, AARSD1, CPLANE2, ZNF154, MCM3, NPAT, HEMK2, H2BC15, SCRN3,
GUCA1A, AZGP1P1, CCDC33, GUF1, MUC3A, TEX14, ZMYM6, HS3ST3B1, PDX1, SPACA1, KLKB1, CYLC1, ARFIP1, NOP14-AS1, GDAP1, CSRP1, SLC35A2, R3HCC1L, ARMC7, FLJ11710, COL19A1, HAUS5, LYPLA2P1, RPL7, HTR1D,
IFNA10, DYRK1A, ATAD5, MC3R, ELK1, HGSNAT, LPCAT3, KIAA1654, SLC5A7, SLITRK2, BTRC, POFUT2, KLF8, NPY2R, PDK2, ZHX3, HCN4, HCG4B, DOCK5, HTR6, TERF2IP, SAA3P, GPR32, RPL10, SRPK2,
SLIT1, SCLY, CRYBB2, LOC100131825, H4C6, KCNA4, PLA2R1, ORC5, H2BC3, CHMP4A, AP4E1, FOXE3, NPHP1, NR1I2, S1PR5, ARHGEF4, H4C1, WASHC4, LOC284244, OR7E24, KLHL1, URB1, STUB1, PHF8, RPS2P45,
SQSTM1, S1PR2, ACOX1, FAM66D, ZNF576, PCDHGA9, COLEC10, CT62, PIK3R4, HNRNPUL2, GMPPA, FBXW10B, GJA9, DPYSL4, TBC1D29P, ADAM22, OR10H2, H2AC13, RARS2, TAS2R13, GUCY2F, OCLM, GOLGA6A, ZBTB7A, FNDC4,
RAE1, PRKACG, PCDHA2, TMLHE, HNF1A, LINC01565, IL12A, OR12D2, MAGEB4, ARK2N, PDK3, WNT8B, ITSN1, APOBEC1, CDK10, SLC25A30, COPA, SMG6, KRTAP4-7, SPAG11A, HOXB9, H3C8, P2RY1, MMP20, MROH9
